Expression Profiles Cd4Low Hla-G GSE109844 1
Homo sapiens, Enrichr library RNAseq Automatic GEO Signatures Human

Study: GSE109844
Set type: genes differentially expressed between conditions of a GEO RNA-seq study

Up-regulated or higher (250):
AHRR, AL513122.2, ANKRD13A, ANKZF1, APBA2, APBB1, APBB3, APPL2, ARHGEF7, ARID4A, ASB8, ATAD2, ATOSA, ATP11B, BLTP1, BMAL1, BMF, C6orf136, CACNA1I, CARINH, CASP2, CASP8, CBX5, CCDC28A, CCDC88C,
CCM2, CD247, CDC25B, CDS2, CEACAM21, CEP295, CEP68, CEP95, CFL2, CHD6, CHEK1, CHMP7, CIRSR, CLASP1, CNIH2, CNOT6L, COG1, CORO7, CREBRF, CRTC2, CTC-479C5.12, CTDSPL2, CTRL, CUL4B, CYFIP2,
CYP1A1, DEF6, DENND11, DENND6A, DGKA, DLG3, DMAP1, DNHD1, DSTYK, ECI2, EDC4, EEIG1, EHMT2, EIF2AK2, ERAP2, ERCC5, ERP27, FAM229A, FAM8A1, FBXO38, FBXO9, FBXW4, GCC2, GIT2, GOLGA1,
GORAB, GPRASP1, GYPC, H2BC20P, HABP4, HCG27, HEBP2, HELZ, HERC1, HERC5, HNRNPA1L2, HPS4, HSBP1L1, HSF2, HSH2D, HTT, IDH2, IFI44, IFIH1, IFIT2, IFIT3, IL24, INPP5D, IPCEF1, IRAG2,
ISCU, ITGB7, JAK3, KANSL1, KAT6B, KCND1, KIAA0040, KIF22, KIF2A, KLF7, KLHDC2, KMT2A, LANCL1, LCK, LDB1, LGALS8, LIMD2, LIMK2, LMBR1L, LMO7, LRRC37B, LTBP3, MACO1, MAL, MAP3K1,
MAP3K3, MAPK8IP3, MARCHF8, MED23, METTL17, MIA3, MINK1, MOV10, MPP2, NAA16, NBPF12, NDOR1, NDUFV2, NLGN3, NLRP1, NRN1L, NUB1, NUCKS1, OASL, OGA, OVGP1, OXNAD1, P4HTM, PARP4, PDE1B,
PDE3B, PER1, PHACTR4, PHF1, PHF12, PHF21A, PHF3, PHF8, PIDD1, PIGS, PIK3C2B, PIK3IP1, PINK1, PJA2, PLCD1, PLCG1, POU2F1, PPP2R5C, PRKD2, PRR12, PSIP1, PYGM, RAB30, RAB43, RASA2,
RBM43, RCOR3, RERE, RFX7, RHBDD2, RHBDL1, RICTOR, RNF38, RNF44, RP11-1319K7.1, RP11-159D12.5, RP11-195E2.2, RP11-561B11.2, RP11-61L23.2, RPRD2, SEC22C, SEC31B, SEPTIN1, SETD1B, SFI1, SGTB, SH3D19, SIT1, SLC44A2, SLC9A6,
SMCHD1, SNRNP200, SNX20, SORL1, SP110, SPOCK2, SSH2, STRADA, SYNJ1, TACC3, TBC1D2B, TCP11L2, TENM1, TEX14, THBS1, THRA, TIPARP, TMC8, TMEM131L, TNFRSF6B, TNNT3, TNRC6A, TRAF3IP3, TRANK1, TSC22D3,
TSSK3, TTLL3, TUT4, TXK, UFD1, UFL1, ULK1, USF1, USP21, USP30, VMA22, WHAMM, WHAMMP2, WIPI2, YPEL2, YPEL3, ZBTB4, ZC3H7A, ZC3HAV1, ZER1, ZFAND4, ZMYM3, ZNF362, ZNF395, ZNF652

Down-regulated or lower (250):
QDPR, ADAM19, DDX28, EIF6, SLC16A1, C1QBP, DCTPP1, IFRD2, HDHD5, CCL4L2, MTHFD1L, PPAN, TNFRSF18, STK32C, HIVEP3, GNG4, TXNDC5, IL23A, LOC102724594, LLNLF-173C4.1, CRTAM, STAT5A, TOMM40, AFDN, SLAMF1,
DUX4, ZNRF3, IL21R, B3GALT6, RNASE10, DVL1, TIAM2, AK2, TRMT1, SDF2L1, TSPAN5, RPIA, TBL3, MTHFD2, CCL20, DRC9, SLC1A5, PANX1, IL21, NDFIP2, POU2F2, MID2, RP11-252A24.2, DNLZ, IL17A,
IL3, CRIM1, NUCLEOLIN, PUS7, LETM1, C1orf122, TNFRSF4, TNFSF9, BEND3, COPRS, ABCF2, EPOP, CLN6, HBB, CTPS1, ANKRD13B, WDR4, RAI2, MRPS12, TTLL12, TRBV20-1, IFNG, TIMM13, CLUH, ISM1,
MAFK, MYBBP1A, YRDC, MCRIP1, RUVBL2, TNFAIP8, SLC35E4, MRPS17, YIF1A, CGB7, NCS1, IGF2, URB1, CCT5, HBA1, SETD6, TUBB2A, PAK1IP1, CTLA4, ZNF165, DPH2, CSF2, RYR1, BCL2L1, PEPD,
TMEM208, IGSF3, FASLG, SLC52A2, DUSP18, BOP1, FJX1, FABP5, FAM197Y8, CPXM1, IL36RN, PFKP, NETO2, GLUD1, AKR1A1, TUBA1C, NIPA1, KBTBD11-OT1, HSPBP1, RRP9, CHAC1, RCL1, WDR77, GRAMD4, NKD2,
XCL2, SLC22A1, LARP1B, NOLC1, SLC3A2, BZW2, IL2, BTF3L4P2, CH507-254M2.6, POLD2, PDCD2L, PHB1, PDIA5, NLRP3, ESRRA, ATG101, FABP5P7, STX6, PYCR1, ATAD3B, LAPTM4B, SRM, PGAM1, SLAMF6, CCL4,
PLD6, CTU1, SIGMAR1, QSOX2, RPP25, FAAP100, FARSA, MFSD2A, SAMD4A, CCND1, USP31, RRP12, LRIG1, CD82, TRMT61A, JAK2, TNFRSF9, NPHP4, CCDC86, MRTO4, METTL1, HBA2, CD200, NME1, FBLN7,
RAN, ZNF593, RRP1, PRDX1, SLC7A5P1, CYP27B1, IGSF9B, IL22, PLXNA1, LA16C-3G11.7, WDR18, DERL3, CREB5, FKBP4, RPUSD4, CDK4, GRWD1, CAPN15, TMEM250, MOB2, ODC1, SRPRB, RRS1, SMG1P3, ZDHHC9,
ALDH18A1, ITPKC, XCL1, SEMA7A, SLC29A1, MRPL12, BATF3, SLC38A5, ATAD3A, STRA13, URB2, PWP2, NAMPTP1, IPO4, EBNA1BP2, AMN, PAICS, CD40LG, B4GALT2, LENG9, RPS28P7, KIF21A, SHMT2, ARC, GPC1,
SLC39A14, YDJC, GCK, PRMT1, TNFSF8, SMTN, CEP83, SLC7A1, AEN, GPSM1, UCK2, STARD4, RGS16, IL31, POU2AF1, DHX33, APOBEC3G, CHRNA6, NDUFAF8, ARMC6, TELO2, SLA, SPRY1, ENO1, NOC2L
